# BF-69-DX62_0.01uM

Organism: Homo sapiens
Source: Harmonizome dataset NIBR DRUG-seq U2OS MoA Box Gene Expression Profiles
Set type: drug perturbation
Association: gene-drug perturbation associations by differential expression of gene following drug perturbation
Measurement: gene expression by RNA-seq

Dose=0.01uM, Nibr-1282, Chemokine CCR5 Antagonists targeting CCR5 (Novartis, 10278617)

Increased expression (104):
RPS29, RPS21, RPL38, RPL34, FAU, RPL37, UQCR10, RPS27A, RPS10, RPS12, ATP5F1E, RPL31, UQCRQ, RPS23, RPL39, RPS17, TMA7, RPL32, RPLP2, RPL27, RPL19, RPS7, UQCR11, RPS27, RPL27A,
PAGE2B, RPS18, RPS15A, RPL35A, RPS13, COX6A1, RPL36, S100A2, RPS14, COX7A2, RPS24, RSL24D1, TOMM5, UBL5, DMAC1, NDUFAF8, MRPL14, ATP5MG, ATP5MF, ATOX1, NME1, RPL35, RPS19, NDUFA2, UBA52,
RPS16, TXNDC17, TMSB10, MDH1, ROMO1, UQCRH, PFDN5, SLIRP, SNRPG, MT1E, NDUFS5, POLR2L, RPS20, RPL41, C19orf33, RPS9, RPS11, RBX1, NBEAL1, PSMA5, MRPL13, MRPL33, NDUFB4, MYL12B, RPS3,
NAA38, POLR2G, PSMB7, RPL26, TSTD1, TALDO1, DYNLL1, LARP6, POLR2F, BOLA2B, MRPL40, SEC61B, NDUFB2, CCNB1, NEDD8, RPL22, TFDP1, COX6B1, TXN2, UQCC2, BRIX1, TRMT112, ZNF90, UFM1, TMEM256,
SSR4, RPL37A, COX6C, ATP5MC1

Decreased expression (53):
- DDB2 (damage specific DNA binding protein 2)
- LGALS3BP (galectin 3 binding protein)
- PPM1G (protein phosphatase, Mg2+/Mn2+ dependent 1G)
- ATP6V0C (ATPase H+ transporting V0 subunit c)
- PKM (pyruvate kinase M1/2)
- LRPAP1 (LDL receptor related protein associated protein 1)
- MCM3 (minichromosome maintenance complex component 3)
- CLU (clusterin)
- PPP2R1A (protein phosphatase 2 scaffold subunit Aalpha)
- KPNB1 (karyopherin subunit beta 1)
- SNRPA (small nuclear ribonucleoprotein polypeptide A)
- TMED9 (transmembrane p24 trafficking protein 9)
- PHGDH (phosphoglycerate dehydrogenase)
- MYL6 (myosin light chain 6)
- CKAP4 (cytoskeleton associated protein 4)
- NUTF2 (nuclear transport factor 2)
- LMAN2 (lectin, mannose binding 2)
- SS18 (SS18 subunit of BAF chromatin remodeling complex)
- KRT81 (keratin 81)
- COL1A1 (collagen type I alpha 1 chain)
- CALD1 (caldesmon 1)
- SF3A1 (splicing factor 3a subunit 1)
- SUPT5H (SPT5 homolog, DSIF elongation factor subunit)
- GNAI2 (G protein subunit alpha i2)
- SPARC (secreted protein acidic and cysteine rich)
- ATP6AP1 (ATPase H+ transporting accessory protein 1)
- UBAP2 (ubiquitin associated protein 2)
- MEPCE (methylphosphate capping enzyme)
- VPS72 (vacuolar protein sorting 72 homolog)
- HNRNPAB (heterogeneous nuclear ribonucleoprotein A/B)
- HLA-B (major histocompatibility complex, class I, B)
- ACD (ACD shelterin complex subunit and telomerase recruitment factor)
- APEX2 (apurinic/apyrimidinic endodeoxyribonuclease 2)
- TARDBP (TAR DNA binding protein)
- ADRM1 (ADRM1 26S proteasome ubiquitin receptor)
- RAB7A (RAB7A, member RAS oncogene family)
- RBPJ (recombination signal binding protein for immunoglobulin kappa J region)
- GRN (granulin precursor)
- BCAP31 (B cell receptor associated protein 31)
- JUND (JunD proto-oncogene, AP-1 transcription factor subunit)
- LOXL4 (lysyl oxidase like 4)
- SQSTM1 (sequestosome 1)
- PDLIM7 (PDZ and LIM domain 7)
- HUWE1 (HECT, UBA and WWE domain containing E3 ubiquitin protein ligase 1)
- STIP1 (stress induced phosphoprotein 1)
- MMP2 (matrix metallopeptidase 2)
- SLC25A1 (solute carrier family 25 member 1)
- SERPINH1 (serpin family H member 1)
- ACTN4 (actinin alpha 4)
- UBL4A (ubiquitin like 4A)
- USP11 (ubiquitin specific peptidase 11)
- RPN1 (ribophorin I)
- DHRS2 (dehydrogenase/reductase 2)

Link: https://pubchem.ncbi.nlm.nih.gov/compound/10278617
